Gene set: STL304557
Species: Homo sapiens
Database: Harmonizome dataset DeepCoverMOA Drug Mechanisms of Action
Link: https://pubchem.ncbi.nlm.nih.gov/compound/4254532
Set type: drug perturbation
Association: gene-small molecule associations by differential expression of gene following small molecule perturbation
Measurement: protein expression by mass spectrometry

High expression (100):
- NR4A1 (nuclear receptor subfamily 4 group A member 1)
- SLC16A6 (solute carrier family 16 member 6)
- PDE7A (phosphodiesterase 7A)
- SEMA3B (semaphorin 3B)
- APBB1 (amyloid beta precursor protein binding family B member 1)
- LOXL2 (lysyl oxidase like 2)
- NR3C1 (nuclear receptor subfamily 3 group C member 1)
- CLK4 (CDC like kinase 4)
- BDP1 (BDP1 general transcription factor IIIB subunit)
- RAP1B (RAP1B, member of RAS oncogene family)
- PPARG (peroxisome proliferator activated receptor gamma)
- SAXO6 (stabilizer of axonemal microtubules 6)
- SERF2 (small EDRK-rich factor 2)
- NOLC1 (nucleolar and coiled-body phosphoprotein 1)
- CES2 (carboxylesterase 2)
- CEP89 (centrosomal protein 89)
- ZC3HAV1 (zinc finger CCCH-type containing, antiviral 1)
- LINS1 (lines homolog 1)
- LYSMD3 (LysM domain containing 3)
- SELENOK (selenoprotein K)
- GUK1 (guanylate kinase 1)
- PLPP3 (phospholipid phosphatase 3)
- ZNF692 (zinc finger protein 692)
- FBXL14 (F-box and leucine rich repeat protein 14)
- AREG (amphiregulin)
- CD55 (CD55 molecule (Cromer blood group))
- TIPE1 (TNF alpha induced protein 8 like 1)
- RAB40C (RAB40C, member RAS oncogene family)
- ISG15 (ISG15 ubiquitin like modifier)
- AHR (aryl hydrocarbon receptor)
- NEU1 (neuraminidase 1)
- NMRAL1 (NmrA like redox sensor 1)
- HOXA7 (homeobox A7)
- CD81 (CD81 molecule)
- CABLES1 (Cdk5 and Abl enzyme substrate 1)
- CCAR2 (cell cycle and apoptosis regulator 2)
- ACTN3 (actinin alpha 3)
- FAM171A2 (family with sequence similarity 171 member A2)
- SLC45A4 (solute carrier family 45 member 4)
- HSH2D (hematopoietic SH2 domain containing)
- ING2 (inhibitor of growth family member 2)
- NHS (NHS actin remodeling regulator)
- HSPG2 (heparan sulfate proteoglycan 2)
- SLC25A17 (solute carrier family 25 member 17)
- FGFBP1 (fibroblast growth factor binding protein 1)
- CRIP1 (cysteine rich protein 1)
- NECTIN3 (nectin cell adhesion molecule 3)
- NEBL (nebulette)
- KDELR2 (KDEL endoplasmic reticulum protein retention receptor 2)
- SLF1 (SMC5/6 complex localization factor 1)
- BORA (BORA aurora kinase A activator)
- HNRNPK (heterogeneous nuclear ribonucleoprotein K)
- AKR1C3 (aldo-keto reductase family 1 member C3)
- MRPL20 (mitochondrial ribosomal protein L20)
- TAF1B (TATA-box binding protein associated factor, RNA polymerase I subunit B)
- TIGD5 (tigger transposable element derived 5)
- POC1A (POC1 centriolar protein A)
- TRO (trophinin)
- SCRN3 (secernin 3)
- NECTIN2 (nectin cell adhesion molecule 2)
- HEXIM2 (HEXIM P-TEFb complex subunit 2)
- NAA38 (N-alpha-acetyltransferase 38, NatC auxiliary subunit)
- ZMAT5 (zinc finger matrin-type 5)
- SLC44A2 (solute carrier family 44 member 2 (CTL2 blood group))
- METTL6 (methyltransferase 6, tRNA N3-cytidine)
- CASP9 (caspase 9)
- TRIM35 (tripartite motif containing 35)
- EIF5A2 (eukaryotic translation initiation factor 5A2)
- METRN (meteorin, glial cell differentiation regulator)
- CREBZF (CREB/ATF bZIP transcription factor)
- MICOS10 (mitochondrial contact site and cristae organizing system subunit 10)
- CXCL16 (C-X-C motif chemokine ligand 16)
- PDLIM3 (PDZ and LIM domain 3)
- SPATA2L (spermatogenesis associated 2 like)
- ZSCAN29 (zinc finger and SCAN domain containing 29)
- ANKRD2 (ankyrin repeat domain 2)
- MIF4GD (MIF4G domain containing)
- GTF3C6 (general transcription factor IIIC subunit 6)
- PPIE (peptidylprolyl isomerase E)
- OTC (ornithine transcarbamylase)
- TUBAL3 (tubulin alpha like 3)
- PXMP2 (peroxisomal membrane protein 2)
- INPP5E (inositol polyphosphate-5-phosphatase E)
- H1-6 (H1.6 linker histone, cluster member)
- GDF15 (growth differentiation factor 15)
- SLC30A1 (solute carrier family 30 member 1)
- OSBPL7 (oxysterol binding protein like 7)
- HROB (homologous recombination factor with OB-fold)
- TSPYL2 (TSPY like 2)
- ZNF430 (zinc finger protein 430)
- ABCB1 (ATP binding cassette subfamily B member 1)
- CAPN6 (calpain 6)
- MATR3 (matrin 3)
- SATB1 (SATB homeobox 1)
- BAIAP3 (BAI1 associated protein 3)
- PEX16 (peroxisomal biogenesis factor 16)
- ADIPOR1 (adiponectin receptor 1)
- LMCD1 (LIM and cysteine rich domains 1)
- APOE (apolipoprotein E)
- CDC37 (cell division cycle 37, HSP90 cochaperone)

Low expression (100):
- CACNA1E (calcium voltage-gated channel subunit alpha1 E)
- DOCK11 (dedicator of cytokinesis 11)
- KSR2 (kinase suppressor of ras 2)
- KLHL23 (kelch like family member 23)
- JPT1 (Jupiter microtubule associated homolog 1)
- UBE2E2 (ubiquitin conjugating enzyme E2 E2)
- GXYLT1 (glucoside xylosyltransferase 1)
- ANKRD26 (ankyrin repeat domain 26)
- ARPP19 (cAMP regulated phosphoprotein 19)
- COL13A1 (collagen type XIII alpha 1 chain)
- E2F8 (E2F transcription factor 8)
- F2RL1 (F2R like trypsin receptor 1)
- SP140 (SP140 nuclear body protein)
- ENTPD2 (ectonucleoside triphosphate diphosphohydrolase 2)
- YBX3 (Y-box binding protein 3)
- BNIP2 (BCL2 interacting protein 2)
- TGFB1I1 (transforming growth factor beta 1 induced transcript 1)
- CFAP57 (cilia and flagella associated protein 57)
- FDFT1 (farnesyl-diphosphate farnesyltransferase 1)
- ENO1 (enolase 1)
- ARSB (arylsulfatase B)
- MGLL (monoglyceride lipase)
- IL10RB (interleukin 10 receptor subunit beta)
- FAM110C (family with sequence similarity 110 member C)
- CRY1 (cryptochrome circadian regulator 1)
- TRAF3IP2 (TRAF3 interacting protein 2)
- VSIR (V-set immunoregulatory receptor)
- SLC66A2 (solute carrier family 66 member 2)
- SLC17A5 (solute carrier family 17 member 5)
- ICAM5 (intercellular adhesion molecule 5)
- CUTA (cutA divalent cation tolerance homolog)
- HMGCR (3-hydroxy-3-methylglutaryl-CoA reductase)
- SMURF1 (SMAD specific E3 ubiquitin protein ligase 1)
- DCLK2 (doublecortin like kinase 2)
- ADGRF1 (adhesion G protein-coupled receptor F1)
- CALB2 (calbindin 2)
- VCAN (versican)
- TIAM1 (TIAM Rac1 associated GEF 1)
- BCL2L1 (BCL2 like 1)
- BCAR3 (BCAR3 adaptor protein, NSP family member)
- WNT16 (Wnt family member 16)
- PRKX (protein kinase cAMP-dependent X-linked catalytic subunit)
- SLC38A2 (solute carrier family 38 member 2)
- S100A16 (S100 calcium binding protein A16)
- DCHS1 (dachsous cadherin-related 1)
- TINAGL1 (tubulointerstitial nephritis antigen like 1)
- TMEM222 (transmembrane protein 222)
- BAD (BCL2 associated agonist of cell death)
- POLR3K (RNA polymerase III subunit K)
- PXN (paxillin)
- MARK2 (microtubule affinity regulating kinase 2)
- TACSTD2 (tumor associated calcium signal transducer 2)
- SLC4A3 (solute carrier family 4 member 3)
- CERS4 (ceramide synthase 4)
- HIPK1 (homeodomain interacting protein kinase 1)
- MT1X (metallothionein 1X)
- ABHD3 (abhydrolase domain containing 3, phospholipase)
- CORO2B (coronin 2B)
- ZNF385A (zinc finger protein 385A)
- INAVA (innate immunity activator)
- RAD9A (RAD9 checkpoint clamp component A)
- MRPL50 (mitochondrial ribosomal protein L50)
- PKHD1 (PKHD1 ciliary IPT domain containing fibrocystin/polyductin)
- ALG3 (ALG3 alpha-1,3- mannosyltransferase)
- LATS2 (large tumor suppressor kinase 2)
- INO80B (INO80 complex subunit B)
- STARD3NL (STARD3 N-terminal like)
- DR1 (down-regulator of transcription 1)
- FITM2 (fat storage inducing transmembrane protein 2)
- SPCS1 (signal peptidase complex subunit 1)
- FBLIM1 (filamin binding LIM protein 1)
- TRIB1 (tribbles pseudokinase 1)
- NDUFB4 (NADH:ubiquinone oxidoreductase subunit B4)
- SMIM12 (small integral membrane protein 12)
- DMD (dystrophin)
- ABCC9 (ATP binding cassette subfamily C member 9)
- SLC1A3 (solute carrier family 1 member 3)
- SEC61A1 (SEC61 translocon subunit alpha 1)
- RNF130 (ring finger protein 130)
- GAS6 (growth arrest specific 6)
- HMGA1 (high mobility group AT-hook 1)
- NDE1 (nudE neurodevelopment protein 1)
- CDK10 (cyclin dependent kinase 10)
- REEP5 (receptor accessory protein 5)
- SLC44A1 (solute carrier family 44 member 1)
- FEM1C (fem-1 homolog C)
- H1-0 (H1.0 linker histone)
- CPEB3 (cytoplasmic polyadenylation element binding protein 3)
- CDC25B (cell division cycle 25B)
- SMURF2 (SMAD specific E3 ubiquitin protein ligase 2)
- RNF25 (ring finger protein 25)
- ZNF394 (zinc finger protein 394)
- MED30 (mediator complex subunit 30)
- MED8 (mediator complex subunit 8)
- RBMS1 (RNA binding motif single stranded interacting protein 1)
- CCDC150 (coiled-coil domain containing 150)
- IRF5 (interferon regulatory factor 5)
- ATP6V1F (ATPase H+ transporting V1 subunit F)
- ERRFI1 (ERBB receptor feedback inhibitor 1)
- FSIP2 (fibrous sheath interacting protein 2)
